Gene list: ARHGAP18
Species: Homo sapiens
Database: Harmonizome dataset LINCS L1000 CMAP CRISPR Knockout Consensus Signatures
Description: Rho GTPase activating protein 18. ARHGAP18 belongs to a family of Rho (see MIM 165390) GTPase-activating proteins that modulate cell signaling (Potkin et al., 2009 [PubMed 19065146]).[supplied by OMIM, Apr 2010] (NCBI Entrez Gene Database, 93663)
Link: https://ncbi.nlm.nih.gov/gene/93663
Set type: gene perturbation
Association: gene-gene associations by differential expression of gene A following perturbation of gene B
Measurement: gene expression by L1000 assay

Increased expression (250):
AQP3 FGFR3 HOPX RPS4Y1 CXCL14 RTN2 DCK PRDX2 EIF1AY IMPA2 TNNT1 TPBG SRGN LSM5 SLC2A4RG CSK DNAJA3 LRIG1 RNF167 CASP2 NUP85 POLE2 KDM5D AQP1 IL17RB
PTPRN2 SLC4A4 NETO2 TSPAN13 FASN LIG1 PKM FCGR3B LCP1 BBOX1 S100A2 BIRC5 KCNJ15 STK10 TACSTD2 TNC UGCG GUCY1B1 GATM SHOX2 CCNF RNASE1 MCM5 SLC25A11 CXCL6
LYZ MTCL1 ZEB2 TFPI IRX5 BANK1 DCXR SLC75A1 TUBA4A MXRA7 CTBP1 ADIRF CHEK2 S100A8 S100A9 EEF1A2 RGS4 CST7 LEPR NCAPD3 ECI2 NFATC3 MTHFD1 TIMM22 ANPEP
ITGAE SLC25A14 G6PD SORD CFI RCN2 CDH2 KRT10 HBB TRIP6 LYPD3 DAXX WNT5A DNMT3B LPAR1 ADCY7 AP2S1 STOM GFOD3P EGR3 CSF2RB GCA RASGRP1 ENG TMEM47
ICMT SFTPC KIF4A GRIA2 GOT2 CIT ENPP4 TYROBP CEP15 PLEK CCNA2 ECHDC3 ARID4A PCDH17 AMACR PRF1 NPRL2 XPO7 CA2 TARP FABP4 GSTA4 AQP4 TNFAIP6 RGS1
PLAT VCAM1 SNRNP25 FHOD1 TK1 SEZ6L2 NPY1R PPL KRT13 NT5DC2 CHN1 ASF1B RPS6KA1 ECHDC2 DDX3Y AGTR1 COL3A1 ABCA8 HSD11B1 MYBL1 CADPS2 GPR171 CRABP2 FABP5 LMNB1
NR2F1 PRKAR2B CENPX ABCC4 TCFL5 PAFAH1B3 SUCLG2 FTO TRIP13 DEPDC1 LSP1 FOXM1 TP53 CALR HMG20B ENO3 SERPINA6 HOXC10 GNB2 IL18RAP UNC13B PLTP CDC20 GIMAP4 TFDP1
FCER1A GZMB SFTPA2 SLA TLCD3A FIS1 PTCH1 TFF3 RAB13 AGRN KDELR1 GLRB STUB1 SYNE2 DDX11 DUT RAD54B TMEM45A TMSB15A HS3ST1 MKNK1 SAMSN1 GPER1 SPART PRKD2
LAMP5 TGFB1 PPBP JADE2 POGLUT2 GALNT11 LYVE1 CNTN1 ITGAM MT1E NTS TOP2A GSAP PRC1 UNG NPR3 VWF C1QA CXCL12 TIAM1 KLHL2 GINS1 PTGDR RHOBTB1 FSTL1
MYL1 B3GNT1 SNRPD2 ALPL SACS PRR5L ADH1C PLAGL1 RBL2 POLD2 ID4 SELENBP1 CSRP2 BCL3 ACTN4 SLCO4C1 GGH ABCA2 BDH2 DLGAP5 CCL19 ECT2 TUFM RNF187 NCAPG2

Decreased expression (250):
XIC GNA11 CDKN1A MGP GPRC5A KYNU MX1 AHSG CHAC1 IFI27 PLK2 SERPINA3 ISG15 ISG20 SNAI2 FN1 LAMB3 ERBB3 SERINC5 GPC3 CDA OAS1 AMIGO2 AFP GCNT3
SLC7A7 ASS1 FGG APOB HSPA1A H2BC12 CD55 SLC26A2 TIPARP CXCL10 LAMC2 COL9A2 IFIT1 CADM1 MZB1 RPS5 LHFPL2 INHBA CAMK2N1 H2AC6 PON3 TENT5A H2BC5 BTG1 CEACAM1
GPX2 AEBP1 UBE2L6 SPINK1 TP53I3 LCN2 JAG1 NT5E TNFSF10 DCT DEPTOR MICAL2 SH3TC1 KANK1 IPO13 APOD TRIM22 EPB41L4B FHL2 MYB TNFAIP3 ROBO1 APOA2 SOX9 EFNA1
TNFRSF17 INPP4B IFI44 PMEPA1 TMC5 TM4SF1 OAS3 FGB ZBED2 HSPA6 CEMIP SOX4 IGFBP1 ARL14 BTG2 AIM2 SPRED2 IFIT3 IER5 ZNF91 CCNB1 TARBP1 FGA PRELP PLEK2
POSTN GPX3 GPA33 CD38 HDAC9 CST1 KDM6A DHRS7 IKBKE LRRC15 FABP1 PSAP SLC39A14 MRPS16 JAM3 FTH1 SHB PEG3 EPS8 PLPP1 NRCAM APOA1 ARHGEF3 TSC22D1 SOX10
HEPH PMAIP1 SC5D SLC38A1 PLAAT4 CALCOCO2 MED13 TFDP2 S100A4 STAT1 TLK2 PFDN2 CFB CCL20 SVIL TGFA KLF6 EIF3H TCF7L2 IFIH1 HSD17B2 HOMER2 ATF4 YBX3 LBH
SEMA3B RTCA EPCAM TMEM135 DLK1 CSTB SCN3A EPS8L3 YME1L1 NAGK SAT1 APOC3 CDH17 FERMT1 GBP2 HMOX1 INAVA KMT5B MALL MYOF KRT7 THBS2 ATF3 PARP12 NID1
ERP44 IFI44L PEG10 PAEP RNF103 PRSS23 CD1E RPS26 SERPINF1 SSX1 SPOCK1 POU2AF1 COL15A1 ACSL3 AKR1C3 CYP24A1 TSPAN8 SERPINA5 AFTPH PABPC3 PTHLH BIK YPEL5 RAB32 SH3YL1
SYNE3 PRNP TPD52L1 MYO10 SCNN1A PSMF1 IFI6 TTC17 ZFP36L2 CDH1 ABITRAM TMEM158 FAM117A GEM PTP4A1 AKR1B10 SPSB1 MAN2A1 CD3D CNPY3 PIP ID1 SRPX CHI3L2 NID2
GULP1 H1-2 MMP1 HERC6 HEBP2 C3orf52 CHMP3 SLC25A6 MEP1A DUSP4 GGPS1 TAP1 TARS1 CHKA BST2 RRAGC SLC1A1 CLTB PELO SLC35D1 HIRA CDCP1 TCEAL2 TAOK3 FOLR1
